Organism: Homo sapiens
Source: Enrichr library LINCS L1000 Chem Pert
Set type: genes differentially expressed after treatment with a drug or compound
Resource: https://clue.io/

Up-regulated or higher (156):
SLC17A7, AURKA, ZNF84, CUL4B, DUSP6, CPNE6, DR1, CLEC4A, ITGB3, FAM131B, COL18A1, EPCAM, CHD8, XPNPEP3, EMG1, ARHGAP33, IDH3B, VWA7, EN1, ST3GAL6, EPS8L1, CBFB, DNAH3, ALG12, COPS8,
GNG12, CCKBR, PNLIPRP2, PTPN21, FOXJ3, PRCP, MAP3K4, FOSL2, CA5BP1, KCNMA1, VCAM1, CCR1, CASQ2, ZNF451, CYP4A11, ZSCAN16, ADCY1, ACOT9, ZSCAN12, ZNF586, ZW10, POLR1HASP, FOSL1, KLHL26, NR0B2,
RAB3GAP2, AKAP10, APOE, CXCL5, ZYX, AAGAB, STUM, ARHGAP22, CD44, CMA1, APBB2, CDKN2A, AKAP8L, ALDH7A1, ATP6V0A1, LAP3, ZZEF1, CCDC59, CLU, UBQLN2, COPZ1, PPIG, ZNHIT1, EPHA3, HFE,
HIGD1B, NR2F6, GTF2H3, ADAM17, AOC3, ZRSR2, ISOC1, AHCYL2, EDEM3, CXCL3, ATAD2, HSPH1, ZNRF4, JMJD7, ZNF93, CEP85, IKBKB, ZPBP, PROS1, TBC1D1, DCHS2, NOTCH1, C9ORF38, C11orf71, ASAP3,
KYAT3, PTPRF, BIRC2, CDK12, ZP2, APIP, H2AX, COPS7B, FAM182B, NR0B1, COPZ2, FERMT2, C1QB, IL22RA1, EDA, CCT8, RENBP, ADAR, ADAM20, CHRNA9, CHD5, GHR, GNAT1, BHMT2, PLS1,
ANAPC5, ACLY, FBXO42, CELSR3, CA12, CAPN9, ALAS1, MPIG6B, CEP68, ATP6V1D, ARHGAP19, CORO1A, CCDC144A, BBIP1, ZNF839, ARHGAP28, GLP2R, ENSA, ARHGAP35, CRISP1, FOXG1, STK10, RIPOR1, CCNA1, ACAA2,
MIA2, GSTA4, ATMIN, ETV2, CCT6A, DLGAP1

Down-regulated or lower (71):
- ACTR2 (actin related protein 2)
- ACTR5 (actin related protein 5)
- ADGRB1 (adhesion G protein-coupled receptor B1)
- ADGRE3 (adhesion G protein-coupled receptor E3)
- AKR1C1 (aldo-keto reductase family 1 member C1)
- ALX3 (ALX homeobox 3)
- ANXA2P3 (annexin A2 pseudogene 3)
- AOX1 (aldehyde oxidase 1)
- ASB9 (ankyrin repeat and SOCS box containing 9)
- ASMTL-AS1 (ASMTL antisense RNA 1)
- ATP6V0C (ATPase H+ transporting V0 subunit c)
- ATXN1 (ataxin 1)
- B4GALT7 (beta-1,4-galactosyltransferase 7)
- BAHD1 (bromo adjacent homology domain containing 1)
- BBIP1 (BBSome interacting protein 1)
- CAND1 (cullin associated and neddylation dissociated 1)
- CCNH (cyclin H)
- CDC42EP2 (CDC42 effector protein 2)
- CDHR1 (cadherin related family member 1)
- CHL1 (cell adhesion molecule L1 like)
- CROCC (ciliary rootlet coiled-coil, rootletin)
- CTNND1 (catenin delta 1)
- CTSB (cathepsin B)
- CTSZ (cathepsin Z)
- CTTN (cortactin)
- DAG1 (dystroglycan 1)
- DAXX (death domain associated protein)
- DEGS1 (delta 4-desaturase, sphingolipid 1)
- DMAC2L (distal membrane arm assembly component 2 like)
- DNAJC4 (DnaJ heat shock protein family (Hsp40) member C4)
- DPH5 (diphthamide biosynthesis 5)
- DPT (dermatopontin)
- DTNB (dystrobrevin beta)
- ERG28 (ergosterol biosynthesis 28 homolog)
- FAM222B (family with sequence similarity 222 member B)
- FBLN5 (fibulin 5)
- FEZ2 (fasciculation and elongation protein zeta 2)
- GATA3 (GATA binding protein 3)
- GH1 (growth hormone 1)
- GPATCH1 (G-patch domain containing 1)
- H3C12 (H3 clustered histone 12)
- HLA-DRA (major histocompatibility complex, class II, DR alpha)
- HRC (histidine rich calcium binding protein)
- HTR2C (5-hydroxytryptamine receptor 2C)
- IFNA14 (interferon alpha 14)
- IGF2R (insulin like growth factor 2 receptor)
- JMJD6 (jumonji domain containing 6, arginine demethylase and lysine hydroxylase)
- KCNJ12 (potassium inwardly rectifying channel subfamily J member 12)
- KLF3-AS1 (KLF3 antisense RNA 1)
- KRT19P2 (keratin 19 pseudogene 2)
- KRT4 (keratin 4)
- MAGI1 (membrane associated guanylate kinase, WW and PDZ domain containing 1)
- NALF2 (NALCN channel auxiliary factor 2)
- NIPSNAP1 (nipsnap homolog 1)
- NQO2 (N-ribosyldihydronicotinamide:quinone dehydrogenase 2)
- NUS1P3 (NUS1 pseudogene 3)
- OR7C1 (olfactory receptor family 7 subfamily C member 1)
- PCM1 (pericentriolar material 1)
- PLSCR2 (phospholipid scramblase 2)
- PLXDC1 (plexin domain containing 1)
- PLXNA1 (plexin A1)
- PSMD10 (proteasome 26S subunit, non-ATPase 10)
- RBM6 (RNA binding motif protein 6)
- RECK (reversion inducing cysteine rich protein with kazal motifs)
- RFX1 (regulatory factor X1)
- RFX5 (regulatory factor X5)
- SMNDC1 (survival motor neuron domain containing 1)
- STAT5B (signal transducer and activator of transcription 5B)
- VAV3 (vav guanine nucleotide exchange factor 3)
- VCAN (versican)
- VPS72 (vacuolar protein sorting 72 homolog)

Gene list: CPC006 CL34 6H-vorinostat-11.1
